Organism: Homo sapiens
Source: Enrichr library LINCS L1000 Chem Pert
Set type: genes differentially expressed after treatment with a drug or compound
Resource: https://clue.io/

Up-regulated or higher (39):
- ABHD2 (abhydrolase domain containing 2, acylglycerol lipase)
- ABHD5 (abhydrolase domain containing 5, lysophosphatidic acid acyltransferase)
- ADH5 (alcohol dehydrogenase 5 (class III), chi polypeptide)
- ADRB3 (adrenoceptor beta 3)
- ALDOB (aldolase, fructose-bisphosphate B)
- APOOL (apolipoprotein O like)
- ARFIP1 (ARF interacting protein 1)
- ARID5B (AT-rich interaction domain 5B)
- BCR (BCR activator of RhoGEF and GTPase)
- BEX4 (brain expressed X-linked 4)
- BRD7 (bromodomain containing 7)
- C11orf71 (chromosome 11 open reading frame 71)
- CALM1 (calmodulin 1)
- CCL18 (C-C motif chemokine ligand 18)
- CD33 (CD33 molecule)
- CD81 (CD81 molecule)
- CENPM (centromere protein M)
- CEP83 (centrosomal protein 83)
- CILP (cartilage intermediate layer protein)
- CREBBP (CREB binding lysine acetyltransferase)
- CREBL2 (cAMP responsive element binding protein like 2)
- CSPG4 (chondroitin sulfate proteoglycan 4)
- CTSL (cathepsin L)
- CUL9 (cullin 9)
- DDX52 (DExD-box helicase 52)
- DHRS12 (dehydrogenase/reductase 12)
- ERG28 (ergosterol biosynthesis 28 homolog)
- FBXL12 (F-box and leucine rich repeat protein 12)
- FFAR2 (free fatty acid receptor 2)
- GHITM (growth hormone inducible transmembrane protein)
- GNAI3 (G protein subunit alpha i3)
- IGFBP1 (insulin like growth factor binding protein 1)
- KANSL1L (KAT8 regulatory NSL complex subunit 1 like)
- KDM4B (lysine demethylase 4B)
- PCM1 (pericentriolar material 1)
- PTP4A1 (protein tyrosine phosphatase 4A1)
- TIMM9 (translocase of inner mitochondrial membrane 9)
- TMEM259 (transmembrane protein 259)
- TRIM13 (tripartite motif containing 13)

Down-regulated or lower (48):
AKT1, ALDH9A1, ALDOA, ASB4, ASGR2, ATP2A3, ATP6V0C, ATP9A, BMAL1, CAPN9, CARMIL1, CCL5, CCND1, CD86, CD8B, CLEC1B, CTBP2, DBH, DSG2, EID1, FOXG1, GYG2, IER3IP1, IFT81, IGFALS,
ITGA2B, KCNK5, KIAA0509, KLHL27, L1CAM, LHCGR, LMX1B, NPR2, P2RY13, PMS2P5, PPFIBP2, PPIA, PRPF18, PTMA, PTPN22, SIGLEC8, SPICE1, TANK, TCP11L1, ZNF783, ZNF79, ZNHIT2, ZNHIT6

Gene list: CPC015 A375 6H-flumethasone-10.0
